# acepromazine-1777

Organism: Homo sapiens
Source: Harmonizome dataset CMAP Signatures of Differentially Expressed Genes for Small Molecules
Set type: small molecule perturbation
Association: gene-small molecule associations by differential expression of gene following small molecule perturbation
Measurement: gene expression by microarray

Increased expression (97):
AAK1, ADARB1, ADCY6, AP4M1, ARHGAP35, ARHGEF38, ATF6B, ATP6V0A2, ATXN2L, B4GALT1, BABAM2, C8B, CACNG4, CCDC186, CDHR2, CLCN7, CLN6, CSNK1D, CYB5R3, DBF4B, DDR1-DT, DLX2, DMBT1, DOLPP1, EDC4,
EGR1, ERCC8, FBRS, GCDH, GIMAP5, GJD2, GLB1L2, GP2, GPSM3, GSDMD, GSTA4, H3C6, HTR4, ICAM1, IL9R, INHBC, KCTD13, L3MBTL1, LPAR1, LZTS3, MAPRE2, MASP2, MT3, MTERF4, MTRF1L,
MYO9B, NEFH, NKX3-1, NUP205, OSGIN1, PADI1, PARM1, PHB1, PHOX2B, PIDD1, PIK3IP1, POLRMT, PPP1R14D, PSMD9, RABIF, RASL11B, RETREG1, RPS11, SAPCD1, SENP5, SERPINI2, SF3A1, SF3A2, SFN, SLC15A1,
SPATA2L, SPN, SRCAP, SRSF7, STAT2, SYDE1, TFDP2, TGIF2, TMEM161A, TNFRSF13B, TPD52L1, TRIM9, TRMT61A, TULP3, URI1, USP46, WDR44, ZBTB20, ZNF226, ZNF232, ZNF518A, ZNF764

Decreased expression (99):
- ABCC4 (ATP binding cassette subfamily C member 4 (PEL blood group))
- ADAM9 (ADAM metallopeptidase domain 9)
- AIDA (axin interactor, dorsalization associated)
- ANKRA2 (ankyrin repeat family A member 2)
- ANKRD10 (ankyrin repeat domain 10)
- ATAD2 (ATPase family AAA domain containing 2)
- B3GNT2 (UDP-GlcNAc:betaGal beta-1,3-N-acetylglucosaminyltransferase 2)
- BAHD1 (bromo adjacent homology domain containing 1)
- BCAP31 (B cell receptor associated protein 31)
- BCL2A1 (BCL2 related protein A1)
- BRMS1 (BRMS1 transcriptional repressor and anoikis regulator)
- C1orf216 (chromosome 1 open reading frame 216)
- CASP8AP2 (caspase 8 associated protein 2)
- CCL2 (C-C motif chemokine ligand 2)
- CD33 (CD33 molecule)
- CDC37 (cell division cycle 37, HSP90 cochaperone)
- CHIC2 (cysteine rich hydrophobic domain 2)
- CIRSR (corepressor of RBPJ and splicing regulator)
- CLK3 (CDC like kinase 3)
- COA7 (cytochrome c oxidase assembly factor 7)
- COMMD10 (COMM domain containing 10)
- CRIP1 (cysteine rich protein 1)
- CS (citrate synthase)
- DECR2 (2,4-dienoyl-CoA reductase 2)
- DHRS3 (dehydrogenase/reductase 3)
- DLEU1 (deleted in lymphocytic leukemia 1)
- DNAJB14 (DnaJ heat shock protein family (Hsp40) member B14)
- DPYSL2 (dihydropyrimidinase like 2)
- DSN1 (DSN1 component of MIS12 kinetochore complex)
- DYNC1LI1 (dynein cytoplasmic 1 light intermediate chain 1)
- E2F6 (E2F transcription factor 6)
- EIF2S3 (eukaryotic translation initiation factor 2 subunit gamma)
- ERH (ERH mRNA splicing and mitosis factor)
- EXOC5 (exocyst complex component 5)
- F3 (coagulation factor III, tissue factor)
- FAF1 (Fas associated factor 1)
- FAM222B (family with sequence similarity 222 member B)
- FBXL4 (F-box and leucine rich repeat protein 4)
- GAB2 (GRB2 associated binding protein 2)
- GPR183 (G protein-coupled receptor 183)
- GTF2I (general transcription factor IIi)
- IL10RB (interleukin 10 receptor subunit beta)
- INSIG2 (insulin induced gene 2)
- KATNBL1 (katanin regulatory subunit B1 like 1)
- KCTD15 (potassium channel tetramerization domain containing 15)
- KIF18A (kinesin family member 18A)
- LAP3 (leucine aminopeptidase 3)
- MAD1L1 (mitotic arrest deficient 1 like 1)
- MAP2K1 (mitogen-activated protein kinase kinase 1)
- MFHAS1 (multifunctional ROCO family signaling regulator 1)
- MGMT (O-6-methylguanine-DNA methyltransferase)
- MINDY3 (MINDY lysine 48 deubiquitinase 3)
- MKNK1 (MAPK interacting serine/threonine kinase 1)
- NCOA4 (nuclear receptor coactivator 4)
- NDUFA1 (NADH:ubiquinone oxidoreductase subunit A1)
- NECAP1 (NECAP endocytosis associated 1)
- NLRX1 (NLR family member X1)
- NMD3 (NMD3 ribosome export adaptor)
- NRBF2 (nuclear receptor binding factor 2)
- NVL (nuclear VCP like)
- ODR4 (odr-4 GPCR localization factor homolog)
- ORC2 (origin recognition complex subunit 2)
- OSGEPL1 (O-sialoglycoprotein endopeptidase like 1)
- P2RX5 (purinergic receptor P2X 5)
- PAK1IP1 (PAK1 interacting protein 1)
- PCMTD2 (protein-L-isoaspartate (D-aspartate) O-methyltransferase domain containing 2)
- PELI2 (pellino E3 ubiquitin protein ligase family member 2)
- PHC2 (polyhomeotic homolog 2)
- PNRC1 (proline rich nuclear receptor coactivator 1)
- POLR1HASP (POLR1H antisense, pseudogene)
- PRCC (proline rich mitotic checkpoint control factor)
- PSMC6 (proteasome 26S subunit, ATPase 6)
- PSMD3 (proteasome 26S subunit, non-ATPase 3)
- RIC8B (RIC8 guanine nucleotide exchange factor B)
- RPIA (ribose 5-phosphate isomerase A)
- RPRD1A (regulation of nuclear pre-mRNA domain containing 1A)
- RSBN1 (round spermatid basic protein 1)
- SCPEP1 (serine carboxypeptidase 1)
- SEMA4D (semaphorin 4D)
- SFT2D2 (SFT2 domain containing 2)
- SLC25A40 (solute carrier family 25 member 40)
- SLC35A5 (solute carrier family 35 member A5)
- SPIN1 (spindlin 1)
- SPON2 (spondin 2)
- TAF12 (TATA-box binding protein associated factor 12)
- TBL1XR1 (TBL1X/Y related 1)
- THOC1 (THO complex subunit 1)
- TMEM38B (transmembrane protein 38B)
- TUBA1A (tubulin alpha 1a)
- TVP23B (trans-golgi network vesicle protein 23 homolog B)
- UGGT2 (UDP-glucose glycoprotein glucosyltransferase 2)
- USP39 (ubiquitin specific peptidase 39)
- VCPKMT (valosin containing protein lysine methyltransferase)
- WDR76 (WD repeat domain 76)
- WEE1 (WEE1 G2 checkpoint kinase)
- ZEB2 (zinc finger E-box binding homeobox 2)
- ZFYVE21 (zinc finger FYVE-type containing 21)
- ZNF175 (zinc finger protein 175)
- ZWILCH (zwilch kinetochore protein)
